Phenytoin (sodium)_SW480
Homo sapiens, Harmonizome dataset Tahoe Therapeutics Tahoe 100M Perturbation Atlas

Phenytoin (sodium) perturbation in SW480 cell line (Tahoe Therapeutics)

Set type: drug perturbation
Association: gene-drug perturbation associations by differential expression of gene following drug perturbation
Measurement: gene expression by RNA-seq

Increased expression (100):
- NKD1 (NKD inhibitor of Wnt signaling pathway 1)
- ROBO1 (roundabout guidance receptor 1)
- EEF2 (eukaryotic translation elongation factor 2)
- RUNX1 (RUNX family transcription factor 1)
- PLEC (plectin)
- MGAT5 (alpha-1,6-mannosylglycoprotein 6-beta-N-acetylglucosaminyltransferase)
- LOC112694756 (uncharaterized LOC112694756)
- FYN (FYN proto-oncogene, Src family tyrosine kinase)
- HDAC4 (histone deacetylase 4)
- PGK1 (phosphoglycerate kinase 1)
- KRT18 (keratin 18)
- ABHD2 (abhydrolase domain containing 2, acylglycerol lipase)
- ITPR2 (inositol 1,4,5-trisphosphate receptor type 2)
- CEMIP2 (cell migration inducing hyaluronidase 2)
- ATXN1 (ataxin 1)
- HSP90B1 (heat shock protein 90 beta family member 1)
- ESYT2 (extended synaptotagmin 2)
- SEMA3A (semaphorin 3A)
- PROX1 (prospero homeobox 1)
- RERE (arginine-glutamic acid dipeptide repeats)
- KIZ (kizuna centrosomal protein)
- ETNK1 (ethanolamine kinase 1)
- CD46 (CD46 molecule)
- EEF1A1 (eukaryotic translation elongation factor 1 alpha 1)
- AOPEP (aminopeptidase O (putative))
- ARHGEF12 (Rho guanine nucleotide exchange factor 12)
- ACTN4 (actinin alpha 4)
- GAPDH (glyceraldehyde-3-phosphate dehydrogenase)
- LMO7 (LIM domain 7)
- GBE1 (1,4-alpha-glucan branching enzyme 1)
- P4HA1 (prolyl 4-hydroxylase subunit alpha 1)
- LRCH1 (leucine rich repeats and calponin homology domain containing 1)
- HSP90AB1 (heat shock protein 90 alpha family class B member 1)
- ENO1 (enolase 1)
- MYH9 (myosin heavy chain 9)
- HNRNPA1 (heterogeneous nuclear ribonucleoprotein A1)
- LRBA (LPS responsive beige-like anchor protein)
- POLR2A (RNA polymerase II subunit A)
- TEAD1 (TEA domain transcription factor 1)
- DCBLD2 (discoidin, CUB and LCCL domain containing 2)
- ZNF292 (zinc finger protein 292)
- TGFBR2 (transforming growth factor beta receptor 2)
- DSPP (dentin sialophosphoprotein)
- TBC1D22A (TBC1 domain family member 22A)
- TNS3 (tensin 3)
- WDFY2 (WD repeat and FYVE domain containing 2)
- SBF2 (SET binding factor 2)
- SRRM2 (serine/arginine repetitive matrix 2)
- EFNB2 (ephrin B2)
- PABPC1 (poly(A) binding protein cytoplasmic 1)
- DST (dystonin)
- VGLL4 (vestigial like family member 4)
- CMIP (c-Maf inducing protein)
- AFDN (afadin, adherens junction formation factor)
- MAML2 (mastermind like transcriptional coactivator 2)
- MACF1 (microtubule actin crosslinking factor 1)
- EEPD1 (endonuclease/exonuclease/phosphatase family domain containing 1)
- PCCA (propionyl-CoA carboxylase subunit alpha)
- ANLN (anillin, actin binding protein)
- AVL9 (AVL9 cell migration associated)
- HUWE1 (HECT, UBA and WWE domain containing E3 ubiquitin protein ligase 1)
- EIF4B (eukaryotic translation initiation factor 4B)
- SEC31A (SEC31 homolog A, COPII component)
- ANXA2 (annexin A2)
- PRRC2C (proline rich coiled-coil 2C)
- ANK3 (ankyrin 3)
- MYCBP2 (MYC binding protein 2)
- NPM1 (nucleophosmin 1)
- PRPF8 (pre-mRNA processing factor 8)
- TTC3 (tetratricopeptide repeat domain 3)
- RBM39 (RNA binding motif protein 39)
- SVIL (supervillin)
- CEMIP (cell migration inducing hyaluronidase 1)
- NF1 (neurofibromin 1)
- UTRN (utrophin)
- ASAP2 (ArfGAP with SH3 domain, ankyrin repeat and PH domain 2)
- GNPDA1 (glucosamine-6-phosphate deaminase 1)
- RPL3 (ribosomal protein L3)
- RBM26 (RNA binding motif protein 26)
- KMT2C (lysine methyltransferase 2C)
- USP9X (ubiquitin specific peptidase 9 X-linked)
- FLNA (filamin A)
- NONO (non-POU domain containing octamer binding)
- PTEN (phosphatase and tensin homolog)
- CLTC (clathrin heavy chain)
- DIAPH3 (diaphanous related formin 3)
- BRWD3 (bromodomain and WD repeat domain containing 3)
- MACC1 (MET transcriptional regulator MACC1)
- PCBP2 (poly(rC) binding protein 2)
- HSPA8 (heat shock protein family A (Hsp70) member 8)
- MAN1A1 (mannosidase alpha class 1A member 1)
- YEATS2 (YEATS domain containing 2)
- CANX (calnexin)
- TRIO (trio Rho guanine nucleotide exchange factor)
- YAP1 (Yes1 associated transcriptional regulator)
- EIF4H (eukaryotic translation initiation factor 4H)
- PRKAA2 (protein kinase AMP-activated catalytic subunit alpha 2)
- TMEM123 (transmembrane protein 123)
- DYNC1H1 (dynein cytoplasmic 1 heavy chain 1)
- BIRC6 (baculoviral IAP repeat containing 6)

Decreased expression (100):
- VCL (vinculin)
- PTMA (prothymosin alpha)
- HSP90AA1 (heat shock protein 90 alpha family class A member 1)
- INTS6 (integrator complex subunit 6)
- SDK1 (sidekick cell adhesion molecule 1)
- TMSB10 (thymosin beta 10)
- SLC5A3 (solute carrier family 5 member 3)
- TPT1 (tumor protein, translationally-controlled 1)
- CCND1 (cyclin D1)
- CDH13 (cadherin 13)
- RPL35A (ribosomal protein L35a)
- LOC102724023 (glutamine amidotransferase class 1 domain containing 3B)
- MRPS6 (mitochondrial ribosomal protein S6)
- ASPH (aspartate beta-hydroxylase)
- TRMT11 (tRNA methyltransferase 11)
- FRMD5 (FERM domain containing 5)
- SMURF2 (SMAD specific E3 ubiquitin protein ligase 2)
- ANO1 (anoctamin 1)
- UBAP2 (ubiquitin associated protein 2)
- GNB1 (G protein subunit beta 1)
- RPS24 (ribosomal protein S24)
- FTL (ferritin light chain)
- ATP1B3 (ATPase Na+/K+ transporting subunit beta 3)
- MT2A (metallothionein 2A)
- CDK13 (cyclin dependent kinase 13)
- RPL23 (ribosomal protein L23)
- IMMP2L (inner mitochondrial membrane peptidase subunit 2)
- RBP1 (retinol binding protein 1)
- DOCK9 (dedicator of cytokinesis 9)
- CUX1 (cut like homeobox 1)
- NOP56 (NOP56 ribonucleoprotein)
- NUCKS1 (nuclear casein kinase and cyclin dependent kinase substrate 1)
- PDLIM5 (PDZ and LIM domain 5)
- ADGRL2 (adhesion G protein-coupled receptor L2)
- NPAS2 (neuronal PAS domain protein 2)
- CD44 (CD44 molecule (IN blood group))
- SNTB2 (syntrophin beta 2)
- RPL9 (ribosomal protein L9)
- ANXA3 (annexin A3)
- SMARCC1 (SWI/SNF related BAF chromatin remodeling complex subunit C1)
- ZFP36L1 (ZFP36 like 1 zinc finger CCCH-type)
- EGR1 (early growth response 1)
- IGF2 (insulin like growth factor 2)
- CCNL1 (cyclin L1)
- FHIT (fragile histidine triad diadenosine triphosphatase)
- RIMS2 (regulating synaptic membrane exocytosis 2)
- PCDH9 (protocadherin 9)
- LRMDA (leucine rich melanocyte differentiation associated)
- RPS27A (ribosomal protein S27a)
- PHLDB2 (pleckstrin homology like domain family B member 2)
- SKAP1 (src kinase associated phosphoprotein 1)
- RALY (RALY heterogeneous nuclear ribonucleoprotein)
- NABP1 (nucleic acid binding protein 1)
- BICD1 (BICD cargo adaptor 1)
- PUM3 (pumilio RNA binding family member 3)
- CLSTN2 (calsyntenin 2)
- COMMD10 (COMM domain containing 10)
- IER3 (immediate early response 3)
- MTAP (methylthioadenosine phosphorylase)
- DUSP6 (dual specificity phosphatase 6)
- WDR43 (WD repeat domain 43)
- NLK (nemo like kinase)
- HSPH1 (heat shock protein family H (Hsp110) member 1)
- GMDS (GDP-mannose 4,6-dehydratase)
- ZNF704 (zinc finger protein 704)
- ROCK2 (Rho associated coiled-coil containing protein kinase 2)
- MT1X (metallothionein 1X)
- TIMP2 (TIMP metallopeptidase inhibitor 2)
- RPS25 (ribosomal protein S25)
- TGFB1 (transforming growth factor beta 1)
- CACNB4 (calcium voltage-gated channel auxiliary subunit beta 4)
- TBC1D4 (TBC1 domain family member 4)
- RAB10 (RAB10, member RAS oncogene family)
- FUS (FUS DNA/RNA binding protein)
- RPL37A (ribosomal protein L37a)
- BACE2 (beta-secretase 2)
- PTPRG (protein tyrosine phosphatase receptor type G)
- YBX3 (Y-box binding protein 3)
- ZCCHC7 (zinc finger CCHC-type containing 7)
- PUS7 (pseudouridine synthase 7)
- MTHFD1L (methylenetetrahydrofolate dehydrogenase (NADP+ dependent) 1 like)
- GTF2IRD1 (GTF2I repeat domain containing 1)
- STT3B (STT3 oligosaccharyltransferase complex catalytic subunit B)
- BCAR3 (BCAR3 adaptor protein, NSP family member)
- RCC1 (regulator of chromosome condensation 1)
- PRH1 (proline rich protein HaeIII subfamily 1)
- ZFPM2 (zinc finger protein, FOG family member 2)
- G3BP1 (G3BP stress granule assembly factor 1)
- RCOR1 (REST corepressor 1)
- IL1RAPL1 (interleukin 1 receptor accessory protein like 1)
- GULP1 (GULP PTB domain containing engulfment adaptor 1)
- CCDC138 (coiled-coil domain containing 138)
- MYO1D (myosin ID)
- KCNH8 (potassium voltage-gated channel subfamily H member 8)
- ABTB2 (ankyrin repeat and BTB domain containing 2)
- RPS11 (ribosomal protein S11)
- DNAJA1 (DnaJ heat shock protein family (Hsp40) member A1)
- ITGA3 (integrin subunit alpha 3)
- E2F3 (E2F transcription factor 3)
- TYW1B (tRNA-yW synthesizing protein 1 homolog B)
